# Bulleyaconitine-A

Organism: Homo sapiens
Source: Enrichr library LINCS L1000 Chem Pert Consensus Sigs
Set type: genes differentially expressed after treatment with a drug or compound
Resource: https://maayanlab.cloud/sigcom-lincs/#/Download

Up-regulated or higher (248):
ABCC1, ACP2, ADAMDEC1, ADGRF5, ADIRF, AHNAK2, AHR, AKAP12, ALDH1A1, ALDH9A1, ALOX15B, ANOS1, ANPEP, ANXA3, ARG2, ARHGDIB, ARID4B, ASB13, ASPN, ATOX1, ATP5MF, ATP9A, BCOR, BEX3, BRINP3,
BTBD3, CALM3, CAMK2N1, CAMTA1, CANT1, CAPNS1, CAPZB, CCL19, CCN1, CD52, CD59, CDC42, CDH5, CES2, CHIT1, CHMP4A, CHN1, CHP1, CLDN4, CLDND1, CLEC3B, COA3, COX6B1, CPE, CRYBG1,
CSF2RB, CST3, CTNND1, CTSA, CTSC, CXCL13, CXCL14, DDA1, DHCR24, DKK3, DPYD, DSTN, DYNLT1, ECHDC3, EDNRA, EFEMP1, EGFL6, EGR2, EIF4G1, ELF1, ELOVL5, ENPEP, ENPP2, ENTPD1, EPB41L3,
EPCAM, EPHA3, ERLIN2, ESPL1, ETNK1, EXT1, EZR, F2R, FABP6, FASTKD5, FBLN5, FBXO11, FIS1, FRZB, FSD1, FUCA1, FXYD3, FXYD5, FXYD6, G6PD, GABRE, GABRP, GAL, GALC, GANAB,
GIMAP6, GINS1, GINS4, GNAS, GNG11, GPATCH8, GSPT2, GSTA1, GSTA4, GSTP1, HLA-DQA1, HOPX, HPGD, ID1, IFI27, IGF2BP3, IGFBP2, IKBKE, JAM3, KCNK3, KDR, KRT13, KRT15, KRT18, KRT19,
KRT7, LAMA4, LPAR6, LSM5, LUM, LYRM2, MAF, MAGEA11, MAGEA12, MAGEA4, MAGEA6, MAGI2, MALL, MAN1C1, MARCKSL1, MCOLN1, MDK, MEIS2, MEOX2, MGP, MGST3, MPPED2, MRPS2, MSMB, MSMO1,
MTMR11, MTUS1, MXRA5, MYO6, NBEA, NBL1, NCAPD3, NDUFB1, NDUFB2, NDUFS6, NELL2, NETO2, NID1, NLRP2, NMU, NR2F1, NT5DC2, OGN, OLFM4, ORC1, PBX1, PDE8B, PDLIM2, PDZD2, PHACTR2,
PIK3C2B, PLCB3, PLCL1, PLS3, PMEPA1, PMP22, PNMA8A, POLR2I, POLR2L, PRKAR2B, PRSS12, PRSS3, PTGDS, PTHLH, PTN, RAB11FIP1, RAB2A, RAD23B, RASSF2, REG1A, RFTN1, RGS1, RGS13, RGS5, RHOBTB1,
RIN2, ROBO1, S100A10, SAMSN1, SAXO6, SCAND1, SEMA5A, SEPHS1, SERPINB6, SERPINB9, SFRP1, SFTPB, SHCBP1, SHTN1, SIDT2, SMC1A, SMPDL3A, SOX11, SPARCL1, SPINT2, STAP1, STK39, TACSTD2, TAGLN2, TARBP1,
TARP, TFAP2C, TIE1, TIMM13, TIMP1, TLE4, TMEM255A, TMSB15A, TMX4, TOX, TRAT1, TRIM2, TTF2, TUBA1A, TUBB, TUBB2A, UCHL1, VWF, WIPF1, WLS, XPNPEP1, ZFX, ZNF589

Down-regulated or lower (243):
ABCB6 ACSL5 ACSM3 ACTA1 ACTC1 ADAM28 ADH5 AGT AHSG AKR1C2 APOA2 APOL1 AQP3 ARMCX2 ASNS ATF4 ATP2A2 ATP2B2 AXIN1 BAG2 BAG3 BAHCC1 BHLHE41 BIN1 BTG1
CA12 CA2 CASQ2 CCT8 CDKN1A CDKN1B CEMIP CFB CHAC1 CHEK2 CHI3L1 CHL1 CHRNA1 CKM CLCA1 CLEC2B CLNS1A CNPY3 COMP COQ8A CORO1A CP CRELD2 CRYAB CSRP3
CTH CTSL CUEDC1 CXCL2 CXCL3 CXCL8 CYFIP2 DDIT3 DDIT4 DDX3Y DES DGKD DKK1 DNAJB1 DNAJB9 DOK5 DUSP2 DUSP5 EBAG9 EIF1AY EIF3A EIF3E ENO3 ENPP1 EPHA4
EPHB3 ERP29 EVI2A FCGR3B FLNC FN1 G0S2 GBE1 GDF15 GLUL GPER1 GSAP HBB HBD HERPUD1 HIVEP2 HK2 HMG20B HMGCS2 HMOX1 HP HSD11B1 HSPA1A HSPA2 HSPA6
HSPB7 ICAM1 IDO1 IFRD2 IL15 INHBA IRF1 IRS1 KANK1 KCTD14 KDM5D KHDRBS3 KIAA0753 KIF14 KLHL21 KLHL41 KLK11 LCN2 LGALS8 LIF LMAN1 LOX MAN2A1 MAP7 MB
MED13L MFHAS1 MID1IP1 MKNK2 MOK MT1F MT1M MTHFD2 MUC5B MYBPC2 MYL1 MYL2 NAMPT NDRG1 NFATC3 NGLY1 NGRN NNMT NOTCH2NLA NPRL2 NR4A2 NSA2 NT5E NUPR1 ORC4
OXR1 P4HA1 P4HA2 PAK1 PAN2 PCCB PDE4DIP PDLIM3 PF4 PIGR PLA2G2A PLEKHB1 PPP1R3C PRUNE2 PSAT1 PTPN2 PTX3 PWP1 PYGM RCAN1 RHBDF2 RHOBTB3 RPS4Y1 RSL24D1 RTN2
RUNX1 S100A9 S100P SAT1 SCGB1D2 SCGB2A1 SCNN1B SERPINA1 SERPINA6 SERPINH1 SH3BGR SH3YL1 SHMT2 SIK1 SLC1A5 SLC26A2 SLC2A10 SLC2A3 SLC30A1 SLC38A1 SLC38A2 SLC39A14 SLC39A8 SLC3A2 SLC4A4
SLC7A11 SLC7A5 SLC7A8 SLN SMPX SMTN SOD2 SORBS1 SQOR ST6GAL1 ST6GALNAC2 STC1 STEAP1 STUB1 SULF1 TBXA2R TCN1 TENT5A TGFBI TGIF1 TIMM9 TLK2 TMEM260 TMEM70 TNC
TNFAIP6 TNFRSF11B TNNC1 TNNI2 TNNT1 TSC22D3 TTN UAP1 UBE2B UBE3B UFM1 UGDH UGT2B17 WDR6 XBP1 YBX3 ZIC1 ZNF395
